Gene set: GSE143944 1 V 0 RIBOCICLIB HUMAN (part 2 of 2)
Species: Homo sapiens
Database: Enrichr library RummaGEO DrugPerturbations 2025
Study: GSE143944
Set type: genes differentially expressed after treatment with a drug or compound
Resource: https://rummageo.com/

Down-regulated or lower, continued:
TBC1D31, PABIR2, DIAPH3, IER3, SH3KBP1, HSPA12A, RAD51, HLA-B, WRN, TXNDC5, FANCB, SLC46A1, TMED9, XRCC2, ARHGAP19, COXFA4L3, HYCC1, S100A9, NLGN2, RABGGTB, VEGFA, UBAC2, ARHGEF26, HLA-F, DHTKD1,
MCMBP, ATP11A, UHRF1, APEX2, RNF169, CC2D1A, SLC19A2, PRR11, H3C7, KIF21B, RPS6KA3, CARS1, UBE2L6, DDX60L, GRK3, H2BC12, SPC24, ATF4, DPY19L1, GARS1, GABBR1, RRP7A, SOAT2, COMMD4, H2AC19,
H2AX, NPM1, ASS1, CYB5R1, TNF, MMRN2, ISG20L2, AHCTF1, RNF149, PDE4A, DKC1, RNF24, RBM38, ASNS, DDX42, HMGA1, PADI1, DAG1, BCL2, MSH6, PFDN4, RIOK1, ZNF106, COL12A1, KMT2A,
DYRK2, B2M, SHISA2, PDPR, SIAE, CEP170, TELO2, UBR7, PPFIA1, SYNPO2, CLDN1, SLPI, MRM2, PCGF5, SLC25A15, ZNF135, EME1, RNF121, NCLN, CCNE2, CEP55, TRPC1, TSEN34, C5AR2, TPD52L1,
PKN1, BRD2, HIP1, HYDIN, UBE2T, HTATSF1, SFMBT1, NANP, CALB2, GBP2, H2BC11, JMJD1C, FAM50A, TARS1, CNPY3, UMPS, UTP20, TSPAN3, CEP72, LRIG1, LMF2, CEP41, PRKCE, UBQLN4, TCP11L1,
TCOF1, CLN6, GLS2, UGT1A6, CENPI, AATF, ELOVL5, FAM133B, COL21A1, GFRA1, LYPD6, EMC2, TANK, SLC12A3, CILP2, DDX24, RDX, TMEM47, RAD54L, KLC3, COX6C, FANCI, LMAN1, BDKRB2, SLC9A2,
NOLC1, SKAP2, FGFRL1, BCL2L11, RELB, HSPB8, U2AF2, SLC39A10, RBFA, CNOT10, S100A4, TRIP13, TNFRSF21, MBD4, H2BC4, ARHGEF5, SOCS3, ZNF184, CDCA7, COL6A1, HCN2, GPRC5B, ENTHD1, MOCS2, TWNK,
RHOBTB1, MTRR, MYBL1, PELI2, PRTG, TTK, PLEC, CEP152, CCNA2, TCHH, MMP12, DDIT3, YPEL4, PPM1D, HERC1, MAPK8IP1, ALYREF, ADGRF4, PLSCR1, NUF2, S100A8, PHLPP2, PLOD3, C1QTNF6, ENDOD1,
CCP110, AACS, KIFC1, VSIG10L, ARHGAP11A, ZNF250, ORAI2, ZNF711, MAP3K9, SLC39A7, RHOV, DDX39A, TTC13, IFI30, E2F7, AMZ1, SLC30A6, SLC3A2, NUSAP1, TATDN2, POLE, KPNB1, PCDH10, ZDHHC4, NCAPG,
KHNYN, LRRC58, H2AC20, WRNIP1, TP53BP1, HLA-E, FRMD5, COLGALT1, SLC16A3, FOXRED2, PABPC1, PLCG2, OTULINL, SORBS1, ZNF232, TNNI2, ZNF142, RTL6, EPPK1, ANP32B, POLD3, CEP97, TM2D2, TMX1, SLF2,
DTL, CTNNAL1, AKAP8, BLTP3A, PBK, COTL1, NPNT, UBR5, LRRC75B, AAK1, PHACTR2, UTP25, AP3M2, GPR176, B4GALT4, ESS2, ADGRL1, MYH9, TOPBP1, RELL1, TTC28, KNTC1, PLEKHG2, PCGF6, ICAM1,
PARD3, TGFB2, HSPA14, ZNF214, SBSN, LETM2, SYTL5, TIMM10, THOP1, MCC, SLC16A1, OLFM1, ANKRD13B, LHX2, NPAT, KIF23, MBNL2, USP48, USP11, CHTF18, DHX34, DHDDS, TSC22D2, NCOA7, PPP1R18,
ZNF772, ONECUT2, GDAP1, CDT1, FAT4, MICAL2, FOXM1, LUC7L2, CERK, PDGFA, RNF152, ADAMTS1, OAS3, ZNF749, ASPM, UBTF, SPAST, KLHL5, PARD6B, CD2BP2, NCOR2, STMN3, GLRX, PLIN5, BUB1B,
GDPD5, TPX2, NUDCD1, SMOC1, GRIK3, GPX8, CPNE2, C2CD4C, NCAPH, NXT1, C4orf46, TIPARP, LNPEP, CLSPN, EP300, H4C15, FSD1, SLC6A8, NCOA3, E2F8, ZBTB2, RAB15, PCDH7, DNMT3B, OVOL1,
GGT1, SNX5, FAM167A, GPNMB, ESF1, MND1, SLC4A7, ZNF813, ZNF324B, NRM, ZNF549, RRM1, WWTR1, FKBPL, GPC1, SNX25, CEP120, CCDC15, CENPU, BAMBI, HPSE, BAIAP3, FBN3, TTF2, GUCY1A2,
MRPL32, QKI, PDZD4, IGFN1, HEG1, TNFAIP8, FOXO3, SACK1B, IRF1, C1orf35, CIP2A, MCM10, GMPS, PHGDH, NRIP1, CAMK2B, TRAK2, PRR36, ZNF696, DENND5B, TSHZ3, DSN1, UGT8, NLRC5, ZIC2,
SSBP3, H2AC7, HAL, ANKRD22, ATAD5, MUSK, A4GALT, MICALL1, SPC25, RASGRP1, CHAF1B, INSR, LRIF1, FBF1, TRANK1, NOP14, SPIN4, ARL4D, NEU3, LZTS2, TGFA, SLC1A5, GIGYF1, MYOF, DLG5,
SLC9A7, PNPT1, TRIM39, NES, QPRT, TRIM58, HAUS5, DCUN1D4, BMF, PELI3, TXLNG, PYGL, PNN, UNG, KANK2, ESCO2, USP2, KMT5A, HEATR1, ZNF211, CYP2S1, UBA2, TNFAIP3, DTX4, SRPK2,
RUNX2, ZNF354A, TRPM7, FGFR3, SEPTIN3, TYMS, DHX37, H2BC5, MTHFD1L, ARL4A, NUDT21, LOXL2, HMGB2, INAVA, WWC3, CCNE1, NALF1, SNRPD2, BEX3, ZNF217, SLC7A5, ZFTRAF1, ARMCX3, DNAJC3, SACK1D,
CEP57L1, CENPE, ERCC6L, NPRL3, IMPDH2, DBNDD2, MAGT1, SLC6A9, NCAPD3, ADCY9, KIF24, ZNF646, CEMIP2, SUSD4, RTL5, TMPO, MTDH, GULP1, RMI2, TRAIP, NBPF15, SSRP1, NQO1, DMPK, COL6A2,
GFPT2, SKA1, GPT2, OXR1, SASS6, LIN9, TIMELESS, EPGN, SPRR3, ORC6, PTGER3, ZNF331, THBD, MAST4, P3H4, SIN3B, CDC20, ALDH1A3, PKIB, TLCD1, ASXL1, NABP1, LRP12, MAP4K2, DSCC1,
STON2, TOP3A, NECAB1, LGI1, TMEM209, ARHGEF19, ZNF165, PPRC1, GLB1, HAT1, INCENP, RASA3, RND3, SYNE2, MORC4, HASPIN, CDH24, ZNF263, ARMCX6, ERLIN1, NCAPG2, CANX, TIPIN, HCN4, VOPP1,
MAD2L1, TAGLN2, MCM8, HPDL, TICRR, EVPL, DCLRE1A, HMOX1, PRIM1, NLE1, DCAF12L2, DHX9, FAM111B, IQSEC1, TIMM44, DNA2, MICALL2, STIL, NDOR1, KHSRP, MOB3B, YWHAH, TUBB, CCDC74A, LYNX1,
KHDRBS3, PALB2, EEF1E1, WDR5, KIF18B, TIGD7, PLIN2, GNAQ, NME4, TTC21B, CD47, IGFBP3, ALS2CL, MATR3, URB2, E2F3, GLUL, ADAM19, TCF19, ETS2, TRRAP, ATP11C, DUSP9, IKZF2, HBEGF,
TENM3, CEP295NL, TCF7L1, FEN1, NEDD9, TEX19, PLBD1, MYBL2, FTSJ3, PUS1, IMPA2, SERPINH1, TNIK, BCL6, ANKRD1, ELF5, SOD2, PAICS, ZNF567, MAP7D3, STXBP3, SPTBN1, POLD1, PGBD5, LGALS3BP,
C11orf24, FOXN3, TFRC, CDCA4, ZNF417, KITLG, RNMT, TTC39C, NT5C3A, MDK, CLCN7, ADAMTS14, TP53, MMP16, SLC20A1, ZNF551, DENND2C, SPARC, AXIN1, KIF20B, PPIF, ADRA2A, NUP98, SNCG, MCM5,
H2BC21, TRIP10, H2BC13, H2AC21, IFNK, RNF168, SMOX, MYO19, TMEM64, SULF2, SLCO4A1, ZNF530, NR6A1, MTBP, CARD10, PIMREG, DDX27, TYRO3, CHORDC1, PATL1, GAPDH, ENC1, STAT3, IFNGR1, ACBD5,
LRG1, PARP2, CDC25A, PDLIM1, RUMY4, SCNN1A, BUD13, RNASEH2C, E2F1, RASAL1, NAA50, MOV10, VEPH1, CDK6, POU2F1, TPM2, KRT75, SPICE1, EEIG2, POLR1E, ZNF532, BCLAF1, SARS1, CDK1, CEP170B,
SRPK1, CCNB3, KIF14, MFAP1, EEF1D, GPAT4, BRCA1, CD59, MYADM, CASP7, STXBP6, NRSN2, CCDC71L, RFWD3, HCN3, MYBBP1A, GJA1, METAP2, CKB, NFKB2, ZYX, SDC2, NPY1R, PMAIP1, UBE2C,
GMNN, PACSIN3, STRIP2, NRGN, PPY, CLU, GRPEL2, CNIH2, AARS1, SLC43A1, GBA1, PSMC3IP, FZD5, IER5L, BRINP3, H2BC18, GEMIN5, IPO5, GTPBP2, FAM81A, ZBTB14, DDX46, GNL3, NDRG4, PELI1,
ELAVL2, PLCE1, ALMS1, CDH11, PHTF2, PGM2, CENPH, KIAA0513, ID4, GGH, HJURP, TMTC4, UPF2, DMRTA1, SRGAP2, HMCES, CDK2, MCM6, H3C13, KNL1, TEAD1, ARC, PLXNA1, TRPV3, GRB10,
EPRS1, CBX2, KRT18, RNF145, LDOC1, DDX11, CCNF, MPP7, MGAT5B, GAB2, DHRS2, SEC63, CEP57, PRPF3, RHOBTB3, FAM111A, KNDC1, RHOQ, TSSK2, KSR2, RFC4, CBX1, DONSON, TACC3, FZR1,
MAP3K4, H2AC6, ZNF724, QSER1, BRF2, AMER1, MED12L, SYNPO, BARD1, HERPUD1, TFAP4, EIF2S3, ZWILCH, SPANXA2, ATF3, ADORA1, CHRD, FANCA, ZNF778, SIPA1L2, RBM24, NUP210, QTRT2, ENTREP1, HSD17B4,
PEG3, BEX2, PPFIA4, ERLIN2, SYNGR3, SAMD4A, CLCN5, CHD7, FERMT2, FAM171A1, SNU13, ABCA12, ITGAV, DNAJB11, NUP50, TLR1, ALPP, H1-5, HOMER2, EHF, ZNF316, ABTB2, SCARA3, CCPG1, HARS1,
ENPP1, YLPM1, WDHD1, EZH2, PARD6G, PEG10, FANCE, KPNA2, TUBA4A, SLCO4C1, HS3ST3B1, ITPK1, CAMK2N2, ASPNAT, AKTIP, MICAL3, BOP1, CENPT, PLAAT3, H2BC14, CDC45, RBBP8NL, ADRA2B, SAXO6, KLHL24,
TIGD3, PPARGC1B, CDH10, ARHGEF4, RUMY1, DNMT1, PTDSS1, CACNA1G, C1orf226, CDCA5, ORC3, RNASEH2A, KCTD5, ZNF385D, INTS7, EHMT2, CEP85L, TEDC2, PRDX4, CDC6, SEMA6B, RPL36A-HNRNPH2, H2AJ, PRR3, SELENOM,
VAT1, GLIS2, PA2G4, SLC43A2, GNL1, PROX1, SLC5A8, CRABP2, MTCL1, FSTL3, AMDHD1, DIAPH1, EIF3B, SMPD4, SEC11A, CKAP5, PVR, FAM161A, FAT1, ANKRD11, XRCC3, BAZ1A, UGT1A7, MTHFD1, PDLIM7,
NAT8, RASD2, SALL2, TMED7-TICAM2, GRAMD2B, H3-3B, EXT1, DDIT4, DDX3X, WWOX, EPHB4, RRN3, CENPK, PAK1IP1, ZNF516, USP1, H2BC15, CRYBG1, PPP1R15A, RELT, TAF4, BRI3BP, LONRF2, CENPL, DDX56,
VCAN, NEK2, LONP1, ADGRG1, KRT6A, C6orf47, MYO1B, BZW2, STK39, TOP2A, MGP, AFDN, SESN1, CTSL, TSPYL2, POMK, GRID2, BRD1, SLK, H2AC14, UPF1, NOP56, DTX3L, DCP2, SLC41A2,
ATP1A3, METAP1, ASF1B, PSRC1, SETBP1, GATA2, VCL, TSKU, STX2, PGR, RBM28, BRCA2, MAN1A1, GABRD, IVL, HPRT1, ZNF84, LARS1, ADORA2A, NEIL3, PRKAR1B, NRP1, POTEF, S100A10, TMEM43,
HDGF, TTC17, TRMT61A, AKAP13, ZNF419, EPOR, MAP3K14, NCAPH2, EXOSC2, CHD6, POLR1G, FLVCR2, ABCF2, SLC19A1, FIGNL1, SLC7A11, NUP155, KRI1, ANLN, PSMB9, NFATC2IP, TMED8, KAT6A, FOXK1, LOC102724560,
STAT6, SLC26A2, CCT5, EVC, RERG, MRGBP, C1orf21, MBOAT1, FAM76B, SQSTM1, NELL2, SLC15A4, IFI44L, NEMP1, STXBP5L, FLNA, RHOBTB2, STK17A, MPP2, TSEN54, RAI14, TTC7A, FANCD2, GREB1, VAV3,
ABCC1, LSG1, CDK12, CHD4, GPSM1, VGF, GSTT2B, CEBPD, AURKB, ABCF1, GNB4, HNRNPH1, NOL4L, PRKCSH, WDR62, PLPPR3, TTYH2, CCDC137, POLK, RECQL4, FLVCR1, PRDX5, CHEK1, BLM, SERBP1,
TUB, SIPA1L1, ESRP1, EPB41L1, CELSR2, MAPK11, ARL4C, CACNB1, UNC119B, RPL22L1, VSIG2, STYK1, BACE2, OLFML3, MMS22L, BIN1, RBM12B, GADD45B, CHAC1, LAMB3, DNAJC5, KRT16, OGDHL, CCDC85B, PPL,
NACC2, TRIM59, WEE1, PLCG1, IRAK2, ASH1L, PDE7A, HLTF, CAPN2, GABPB1, PFN2, MSLN, CAMSAP2, SMC4, CDV3, RGL3, CFAP47, PGM2L1, CHAF1A, SEPTIN11, IL17RB, TMEM70, ARMC1, ZNF460, CFAP45,
UPP1, OTUD6B, BAHCC1, ODR4, PPP1R16A, PTBP1, HAS3, YEATS2, DBF4, ITGA2, ZNF695, C9orf72, TPR, AZIN1, RAD18, RPS19BP1, FMNL3, ADCY1, NOP58, DYNLL2, PLK4, CCDC47, DEPDC1B, CLCN2, ADSS2,
COL5A1, BIRC3, UGGT2, SYT9, RPS18, CDPF1, ETF1, ZMYND19, TCF20, DNTTIP2, SGO1, SLC16A2, SEC14L2, SHANK3, MAPK12, LAMA4, IL6ST, PPP1R15B, H2AC4, WNT6, U2SURP, SLC7A2, GPR180, ATP10D, CRIM1,
CSRP1, EIF4EBP1, SACK1A, COL7A1, ADAMTS17, CDK5R1, IGF2R, DUT, NAMPT, TSR1, MAP6D1, CENPF, PFKP, NPIPB3, ZNF180, PAXIP1, CASP8AP2, FUT3, ZNF274, HSPA13, SLC29A4, LYPD6B, DSEL, COBLL1, GPAM,
ANKRD6, ANGPT1, REL, HSPA1B, RB1CC1, CACNA2D1, HAPLN1, H2AC11, ZNF318, TK1, CPOX, ROBO1, GRAMD4, TIFA, NR1D2, EIF3E, CEP131, MTMR11, EPDR1, EPHA6, TMPRSS11E, JAG2, PRPF38B, TMEM121, GPRASP2,
SMC3, RRM2, KCTD12, KSR1, PTGES, TUG1, HROB, PKMYT1, SPDL1, RMI1, LMNB2, GTSE1, SLC23A1, B4GALT1, VASN, CUTC, ZNF773, MYH14, TRIM6-TRIM34, BIRC5, NUP153, ADAMTS4, GPSM2, ANXA1, MFGE8,
FIRRM, DOK4, ERC2, BRME1, NARS1, YBX3, ACVR2B, LRRC8B, KCNQ5, ARHGAP21, LSM11, CHD1, SUPT16H, MCM7, INPPL1, INSYN1, KLHL22, PDZK1, PHLDB2, RPS20, SFXN1, NUP58, RAP2A, ATRNL1, IRX6,
MGME1, CNST, SPMAP2, ANO6, RAB6B, MYL9, MAD1L1, GPANK1, PLS3, RASD1, TRIP6, ABCC2, RRP12, KIF2C, MGAM, RMP64, RFC2, SHCBP1, NR3C1, CYP1B1, ZNF703, FUCA2, CDCA2, PSMG3, CHRNA5,
POLH, GINS4, UBN2, HAUS8, IL32, CRYAB, DRC8, PHIP, PCK2, ARHGEF39, FAM107B, CARHSP1, PJA1, RNF138, RNF144A, TBC1D24, PLIN4, TNPO2, CASP2, DEK, AMOT, GPRIN1, SLC7A1, PLCD3, EEF1A2,
SLC36A1, CBX3, PCDHB3, CDC42EP1, BHLHA15, ATP11B, E2F2, NCAPD2, MARVELD3, KNSTRN, PDE4D, RANGAP1, PRIM2, SPECC1, ZNF367, ACTG1, PPAN-P2RY11, IRS2, LPAR2, DIRAS1, GPR158, BASP1, CDC7, PRPS2, UBL4A,
SYT17, ZNF473, NUP85, HNRNPU, ZCCHC2, AGPS, PRXL2A, CCHCR1, LPCAT1, SEC14L3, TGM1, TPBG, ZGRF1, HAUS2, BAZ1B, NOP16, SNX32, FKBP10, CCDC85A, EFEMP1, FJX1, EIF4A1, IPO9, NUP62, OTULIN,
ING3, RIMKLB, SLBP, FTH1, GPR153, SLC16A9, L1CAM, UBC, PADI3, STC2, RASSF7, PTMA, RAB11FIP1, EPCAM, RRAGD, RFESD, TANC2, PDCD11, TRA2B, NDC80, SEC24D, MELK, MAPK8IP2, PXDN, ACTN1,
MTMR4, HUWE1, KIF2A, BRIP1, FGFR2, PLPP2, KIF7, TNFAIP2, FN3KRP, NFYA, SLC39A14, MICB, CA8, HECW2, B3GNT9, ACTA2, TUBB3, TGIF2, WT1, ZNF761, FNDC3B, LYPD5, SDK1, INPP5F, DOCK9,
LHFPL2, SVIL, GEMIN4, SNRNP70, CD55, TBC1D1, FHL2, B3GNT2, B4GALNT1, KIF20A, C1QTNF1, PALS2, CDC25B, GKN1, KIF1C, PHLDA1, SEMA5A, GGCT, PYDC1, SERPINA3, MSL1, CDCA7L, AMIGO2, RAD54B, BOD1,
DCAF13, TGFBR3, AEN, FANCG, KCNH2, ZNF221, ANP32E, ATP1B3, WDR76, EIF1AD, UCK2, DMXL2, CA2, PALM, PLAAT4, INHBE, ZNF496, IQGAP3, CCDC117, H2AZ1, PHRF1, RBM39, TNS1, FARP1, SRSF1,
OPTN, RAD51AP1, TIMP2, RAB3IL1, SRSF2, C4orf54, SLF1, RBL1, THBS1, B4GALNT4, ZNF583, CNN2, ZFTA, PRKDC, TONSL, ZNF548, CACNA1H, AJUBA, RIBC2, AUTS2, DNAJC9, SGPP2, VWDE, MYO1E, ARTN,
TP63, DDX20, PNPLA3, STC1, HS3ST3A1, EXOSC9, OGFR, IKBKE, H1-4, CENPM, RCN1, FBXO5, AP1S2, MEX3A, TCFL5, NPPC, KLF10, SUCO, KTN1, CNTNAP1, HELZ2, PCDHGB5, EPHB6, TRIO, MAN2A1,
DDR1, SRC, CSPG5, KIFC2, RRAD, ESPL1, AKAP1, NUP160, IQCE, CABLES2, PIK3R1, ZNF850, IGSF9, HSPD1, RDH10, NAB1, ITGB1, PLK1, OLFML2B, PHAX, SIVA1, ZNF672, MED13L, DLX3, MMP17,
DMWD, YBX1, CDC5L, SRPRB, NT5DC2, FRMD8, PCNA, MKI67, IRX2, DDX60, DCK, ANKRD36C, PALM3, OSBPL6, TACC1, GLYATL2, TCIRG1, SMCHD1, RAD21, DUSP2, CYBA, TLCD3A, RBM15, RASSF8, RFC5,
MBOAT7, COL16A1, NR2F2, L3MBTL2, RECQL, CHML, GALNT14, MMD, MTSS2, COL18A1, PMM1, MAP4K4, TGDS, RPS15A, RBM17, NOTCH3, TASOR2, RNF141, ZSCAN18, HNRNPAB, KIF3C, H2BC17, EPB41L5, SECTM1, CALU,
PDE3B
